Co-Cocultured Boyden Chamber 4D GSE111538 1
Homo sapiens, Enrichr library RNAseq Automatic GEO Signatures Human

Study: GSE111538
Set type: genes differentially expressed between conditions of a GEO RNA-seq study

Up-regulated or higher (250):
ABCD1, ABHD15, AC240274.1, ACACB, ACAT2, ACO2, ACOT1, ACOX1, ADAM33, ADAMTS15, ADAMTS9, ADI1, ADRA2A, AIFM1, AIFM2, AK1, ALDH1L1, ALDH4A1, AMBRA1, ANO3, AP003068.18, APEX2, ARHGAP20, ARHGAP31, ATP5F1D,
ATP5MC3, ATP5MG, ATP5PB, ATP5PF, BBOX1, BORCS8, C11orf98, CAMK1, CAV2, CCND3, CDADC1, CDHR1, CDHR3, CEBPA, CFAP410, CHCHD10, CLCA2, CLDN15, CLMN, CLUH, COA3, COPS8, COQ6, COX11, COX5A,
CPT1A, CPT1B, CRYBG1, CXCL11, CYC1, DARS2, DDX49, DECR2, DGAT1, DLAT, DNAAF2, DUSP4, ECHS1, ECSIT, EFNB1, EIF3K, ENOX1, ERCC8, ESRRA, FAM13B, FBLN5, FERRY3, FLVCR1, FLVCR2, FPGS,
FRAS1, FRMD8, FZD4, G6PD, GALM, GAMT, GCHFR, GCSH, GCSHP5, GLIS1, GLRX2, GLRX5, GLT8D2, GPD1, GPD1L, GRB14, GSTK1, GTF2H2C_2, H2AJ, HACL2, HES6, HGF, HINT2, HIP1R, HLA-DMA,
HMGCR, HMGN5, HOXB6, HSD17B10, HSPA1B, HSPE1, HTRA1, IDH1, IFNB1, IGFLR1, ISG15, ISOC2, ITGA6, ITPK1, KIF21A, KLHL25, KRT79, L3HYPDH, LGALS12, LPIN3, LPL, LRRC8B, LURAP1L, MEST, MMD,
MPC1, MPP1, MPST, MPV17L2, MRAP, MRPL1, MRPL34, MRPL38, MRPL46, MRPS11, MRPS25, MTARC1, MTG1, MTHFD1, MTHFD2L, MVB12A, MVD, MVK, NCR3LG1, NDUFA3, NDUFAF4, NDUFB6, NDUFB7, NDUFS7, NDUFS8,
NEK8, NQO2, NR1H3, NSDHL, NUDT16, NUDT8, OVCA2, OXCT1, P2RY12, PC, PCDH9, PCYT2, PDE3B, PDP2, PDXK, PEMT, PLA2G12A, PLEKHA7, PLEKHH1, PLXNA4, PNPO, POR, PPARGC1B, PRPS1, QDPR,
RAB4B-EGLN2, RANBP3L, RASD1, RAVER2, RERG, RGL1, RGS2, RP1, RREB1, RRN3P2, RWDD2B, RXRG, SAMM50, SARS2, SCO2, SECTM1, SESN3, SFRP2, SGCD, SIRT2, SLC18B1, SLC22A23, SLC22A3, SLC25A1, SLC25A10,
SLC25A18, SLC25A25, SLC25A33, SLC25A5, SLC38A4, SPHK2, SPON1, SPON2, SPRYD4, SPTAN1, SSC4D, STK32A, STK32C, STOML1, STON1, SVIL, SYNE3, SYPL2, TACC2, TCTA, TECR, TEFM, TENM4, THEM6, TIMM8B,
TMEM100, TMEM120A, TMEM131L, TMEM164, TMEM175, TMX2, TP53I3, TRAP1, TRAPPC14, TRNP1, TST, TWF2, TXLNB, TXLNG, TXN2, TYSND1, UQCC1, UQCC3, UQCR10, UQCRH, UROS, VIT, VPS26A, ZNF385D, ZNHIT1

Down-regulated or lower (250):
A2M, ABHD17C, AC004231.7, ADCY8, ADGRG6, ADH1C, ADH4, ADM, AGFG1, AJM1, ALDOC, AP003419.11, APLN, ARFGEF3, ARHGEF37, ARRDC4, B4GALT1, B4GALT4, BAIAP3, BCL3, BDNF, BHLHE40, BHLHE41, BMAL2, BMF,
BNIP3L, BTG3, BTN2A1, BTN2A2, C1GALT1, C1RL, C7, CBLB, CCDC107, CCDC71L, CCDC9B, CCL2, CCL20, CCL8, CCNG2, CD14, CD274, CD2AP, CDK18, CERS5, CFAP69, CHI3L1, CHST15, CLDN12, CLDN7,
CNOT8, CNTNAP1, COXFA4L2, COXFA4L3, CP, CPXM2, CRIM1, CSF2, CTSS, CXCL12, CYGB, CYLD, CYP27A1, DACT1, DEPDC7, DEPP1, DIO2, DNAJB5, DRAM1, DSE, DTNA, DUSP16, EGLN1, EGR1, EHF,
ENC1, EPS8L1, EREG, ESM1, ETS1, FAM180A, FAM20C, FAP, FCHSD2, FGF11, FGF2, FILIP1L, FMO5, FOS, FOSL2, FTH1P15, FUT4, GBP5, GNPTAB, GPR160, GPR176, GPRC5A, GPSM3, GPX3, HPS3,
HSPB7, HSPB8, HYI, ICAM1, ICAM5, ID2, IL1A, IL1B, IL21R, IL24, IL32, IL33, IL6, IL7R, IRAK3, JUNB, KDM3A, KLF10, KRT19, LARGE1, LBP, LEPR, LIF, LRP12, LTB4R,
LXN, LYNX1, MACROH2A2, MANBA, MAOB, MARCHF3, MARCO, MEDAG, MEIS1, METRNL, MMP9, MORC3, MYOCD, NAMPT, NAMPTP1, NBEAP1, NEDD4L, NFKB2, NFKBIA, NFKBIE, NFKBIZ, NINJ1, NOAZFP, NR4A1, NR4A3,
NRIP1, NRIP3, NUP58, OLAH, OLFM2, P3H2, PCDH10, PDE4C, PDE4DIP, PDZD4, PHF10, PHF21A, PIK3IP1, PILRA, PLA2G4C, PLEKHA2, PNCK, PNRC1, POFUT4, PPP1R13L, PPP1R15A, PPP4R4, PRKAA2, PRL, PSG1,
PSG5, PSTPIP2, PTGES, PTGS2, PTPRH, PTPRJ, PTPRN, RAB8B, RARB, RARRES1, RASA2, RBPMS, RELB, RFLNA, RIPK2, RP11-864I4.1, RPS6KA1, RRAD, RWDD2A, SDC4, SEC22B, SEMA4B, SIPA1, SIRPA, SLC11A2,
SLC13A3, SLC2A5, SLC34A2, SLC39A14, SLC39A8, SLC41A2, SLC6A8, SMC2, SNAPC1, SOD2, SPAG4, SRF, ST20-MTHFS, STC2, STMN3, SUMO2, SUSD6, TACSTD2, TCEA3, TCTN2, TEK, TGFA, TLR2, TM4SF1, TMEM132A,
TMEM37, TMEM51, TNFAIP3, TNFAIP6, TNFRSF1B, TNFRSF6B, TNIP1, TNIP3, TP53BP2, TPCN1, TREM1, TRPA1, TSPYL2, UGCG, VEGFA, VNN1, VSIR, VWA1, WTAP, WTAPP1, WWC1, ZBTB45P1, ZC3H12A, ZNF22, ZNF286A
